Organism: Rattus norvegicus
Source: Enrichr library DrugMatrix
Set type: genes differentially expressed in rat or human cells and tissues after a compound
Resource: https://ntp.niehs.nih.gov/drugmatrix/

Up-regulated or higher (338):
Psmd2, Tagln2, Ctse, Nkg7, Guk1, Tmcc2, Dhrs11, Tspan3, Dalrd3, Rpp30, Immt, Arhgap45, Scn7a, LOC366772, Cxxc5, Cdipt, Vdac3, Atosb, Hbs1l, Ppp1r9b, Wbp2, Usp33, Acly, Sf3b2, Shisa5,
Cd36, Stmp1, Atp6v1a, Dynll1, Calm3, Emb, Cbx5, Psmd11, Bnip3l, Kel, Atm, Tmem14c, Gusb, Snrpel1, Rpl32, Adrb2, Pgam1, Kmt2c, Cox5a, Laptm5, Alas2, Npc2, Apoe, Gda, Mkrn1,
Sod1, Cd53, Eif5, Sparc, Egln1, Septin4, Ube2f, Cdc25b, Acyp1, Aif1, Tprg1l, Tceal9, Adss2, Ltbp4, Osbpl9, Phospho1, Pitpnb, Psme1, Prph, Cnp, Copz1, Cenpt, Ube2b, Ppp4r1, Tmpo,
Dennd5a, Incenp, Sertad2, Clu, Ppp1cc, Rps10, Acsl4, Rab29, Mrfap1, Ube2z, Lsp1, Prelid1, Tent2, Clns1a, Bzw1, Cd3d, Fech, Med25, Ccl5, Bcas2, Mbd3, Fam98a, Zfx, Rpsa, Rnase4,
Pofut2, Tuba1b, Fcgrt, Taldo1, Ip6k1, Xpo7, Trappc2l, Clp1, Ndufb5, Pacc1, Fbh1, Memo1, Tob2, Dusp3, Ifit1, Itpa, Prc1, Tfrc, Arhgef12, Ivns1abp, C1qb, Prr13, Pgm2l1, Gstp1, Dnajc9,
RGD1564906, Rps20, Abtb1, Smox, Vim, Fbln5, Lgals3bp, Mta2, Arf5, Hopx, Ckap5, Pan3, Tatdn2, Hprt1, Cib1, Ndel1, Dlat, Rmnd5a, Tmem176a, Rpl39, Plcg1, Ypel4, Vamp2, Ybx3, Hnrnpa1,
Creg1, Hmgb2, Ccna2, Lypla2, Tln1, Rpl10, Tcp1, Ldha, Sec31a, Rab4b, Hk1, Txnip, Mpst, Gnb1, Sumo3, Cox18, Dusp7, Rps8, Atp6ap2, Snx3, Ube2v2, Nr1h3, Dus1l, Rps6, Ppa1,
Tmem223, RT1-Da, Rab11a, Psmb7, Cxcl12, Wdr12, Nap1l4, Cln6, Ndufb11, Puf60, G3bp2, Nrep, Lrba, Stradb, Mybl2, Ccni, Arl2bp, Mrps24, Srsf5, Cnpy3, RGD1563521, Cltc, Col4a5, Clic2, Aurkb,
Minpp1, Ptpa, Hmox1, Vps72, Ramp2, Pnp, Capg, Fam174a, Nsun2, Lyl1, Slpi, Acaa2, Nedd4, Mtarc2, Arrb2, Zfp418, Tubb4b, Glul, Cavin3, Cdkn2c, Maf, Eva1b, Pdia5, Gabarap, Kcnn4,
Tyrobp, Niban2, Grn, Hspa8, Bles03, Slco2b1, Wipf1, Snw1, Cisd1, Fcna, Tns1, Ptpn6, Ucp2, Gpx3, Eef1e1, Trak2, Zfp36, Ccl6, Eif4g2, Prdx2, Gdi2, Rack1, Dnase1l3, Tmem50a, LOC120102456,
Stip1, Atp1b3, Hnrnpk, Dync1i2, Rassf5, Cuta, ARD1, Mmp14, Tcf7, Eln, Txn1, Pfdn2, Hemgn, Ndufa5, Furin, Cdk1, Lamtor1, C1qbp, Arhgap27, Slc40a1, Jkamp, Rnf10, Sdcbp, Nnt, Ints13,
Akr1a1, Anp32e, Psmc1, Tpt1, Xab2, Mfge8, Bpgm, Tmem43, Abcb6, Snx33, Selenoi, Btg2, Ctbp1, Bri3, Pik3cd, Mknk1, Fam111a, Nek7, Rsad2, Btf3, Ppp1cb, Rnps1, Wsb2, Gstm1, Msl2,
Col4a1, Loxl1, Ap2m1, C1qc, Stk10, Alad, Snrnp27, Cep85, Ppfibp1, Sp110, Pcolce, Ankmy2, Aldh3a2, Serp1, Psmd3, Tgm2, Isyna1, Hdac1, Hspa5, Stk38, Vcam1, Mgp, Mier1, Alox15, Prps1,
Zfand6, Cdk9, Cyb5r4, Haus4, C9h2orf69, B3GNT1, Urod, C1qa, Pon2, P4hb, Slc6a18, Rhcg, Pttg1ip

Down-regulated or lower (262):
Abhd8, Abtb2, Acta2, Adgre5, Adora3, Akap17a, Anapc2, Ankrd10, Anxa1, Apoa1, Arhgap4, Arhgdib, Arl5c, Arpc1b, Asic3, Asxl1, Atp5f1d, Atp5mc1, Atp6v1c1, Baat, Bach1, Banf1, Bin1, Blk, Bst1,
Canx, Capn15, Cavin1, Ccng1, Cd37, Cd48, Cd74, Cdc42, Cfl1, Chchd3, Chst10, Ciao2a, Clcn1, Clta, Cndp1, Cnn2, Cnot9, Copb2, Cotl1, Cox7a2l, Cox7b, Cstb, Ctla2a, Ctsh, Ctsz,
Cycs, Dapk1, Ddx24, Ddx6, Dek, Dohh, Dstn, Dusp2, Dyrk2, Eef1g, Eif2s2, Eif3a, Eif3g, Eif3h, Eif4e2, Eif5b-ps1, Emc10, Emc2, Erp29, Evi2a, Ewsr1, Faap24, Farsb, Fbl, Fcf1,
Fcmr, Foxa3, Fth1, Gatad2b, Ghdc, Glod5, Gmfg, Gpnmb, Gsta2, H2az2, Hck, Hectd1, Hmga2, Hmgb1, Hmgn3, Hrg, Hsbp1, Ibsp, Icam1, Id2, Idh3g, Impact, Inhbe, Ipo7, Irf7,
Itgb2, Jchain, Katnbl1, Kcna2, Khk, Kmt5c, Lage3, Lamtor2, Lcp1, Llph-ps1, LOC100910973, LOC100912041, LOC498277, LOC641523, LOC685020, LOC685548, Lsm5, Ly86, Lyz2, Macroh2a1, Mag, Med1, Mgat3, Micos10, Mmp2,
Morc3, Mpp1, Mrpl43, Mrps28, Mrps5, Msrb1, Mtrf1l, Mycbp2, Myo9b, Nisch, Nlgn2, Nme2, Nop10, Nop53, Npm1, Nptxr, Npy, Ostf1, Pabir1, Papss1, Pcbp1, Pcmtd2, Pcsk7, Pcyt1a, Pecr,
Pfdn5, Pgap6, Pilrb2l2, Pkd2, Pkib, Pklr, Plac8, Pld2, Plpp3, Pnrc1, Popdc2, Ppm1f, Ppp1ca, Ppp4r3a, Prg2, Prpf38b, Prpsap2, Psenen, Psma2, Psma4, Psma5, Psma6, Psmb3, Psmb4, Ptpn11,
Ptpn7, Ptprc, Pts, Qki, Rab24, Rab5if, Rac1, Rai14, Ran, Rbis, Rbm25, Rbm3, Rbm39, RBMXRT, Rhog, Rilpl2, Rpl12, Rpl13a, Rpl23, Rpl29, Rpl35a, Rpl6, Rps11, Rps15, Rps17,
Rps19, Rps5, Rps7-ps20, Rraga, Rrp7a, S100a4, S100a9, S100b, Sars1, Scn4a, Scoc, Sdhb, Selenow, Serpini2, Sert1, Sft2d1, Shmt2, Slc7a12, Slk, Smad5, Smap2, Smarce1, Smim14, Snx2, Son,
Spon2, Spop, Srrm2, Srsf11, Ssr3, St3gal5, Strn4, Sub1, Sult2a2, Swi5, Sypl1, Syvn1, Tacc3, Tacr1, Tagln, Tardbp, Tbca, Tbce, Tnf, Tnfsf12, Tomm20, Tpm4, Traf3ip3, Tram1, Trim5,
Tsc22d3, Tsc22d4, Usf2, Usp2, Vps51, Ybx1, Zbtb7a, Zc3h15-ps3, Zc3h7a, Zcchc7, Zfp36l1, Zfp36l2

Gene list: Busulfan-9 mg/kg in Corn Oil-Rat-Spleen-1d
